# CDK2 knockdown 96h HA1E

Organism: Homo sapiens
Source: Enrichr library L1000 Kinase and GPCR Perturbations
Set type: genes differentially expressed after knockdown, knockout, mutation or overexpression of the named gene
Resource: https://clue.io/

Up-regulated or higher (300):
TIGD6, OPRM1, FLT1, SOCS7, BPNT1, HS3ST3B1, TRIM15, LRFN4, CEBPE, SMIM2, LCOR, FAM13C, USP49, QTGAL, CSF2RA, SPTB, ITGB1, RBM28, LUZP1, ACTL7B, LOC57399, SLCO1A2, STAMBP, CCDC33, SCGB1D1,
KNOP1, ZNF355P, NPY6RP, CNGA3, AVPR1A, ZNF562, PHC3, RNF32, OR2F2, TAB1, CST5, GDF9, TEX13A, SLC68A1, SLC39A9, MZF1, ZNF471, MYO7B, TMOD2, OR3A2, PAX3, HPS6, KIF24, DRD3, RPGRIP1,
SNRPN, MAGEB3, ATAD5, ZNF41, CR1, ALX4, AGAP2, KLF12, ZNF407, ZBTB7C, H4C13, RBBP9, ADRA1A, FLJ11292, IMPG1, ASMTL-AS1, CTAGE1, TECTA, BMPR2, KCNK10, NDUFAF7, PEX5L, PURG, MSI1, PKDREJ,
TEX41, TREM1, MRAS, L3MBTL1, SPIDR, GSDMB, CES3, ZNF157, SRD5A3, MCF2, LOC441204, EPHA5, PCDHGA3, WDR41, NUDT7, MORC1, DNAJC28, OR2W1, MGC4859, HEXA-AS1, ATXN3L, KCNK2, POU2F3, GIT2, RAB40A,
C1orf115, CAPN11, CDKL1, RBL2, ZC3H7B, NEU2, SMIM8, PAPOLB, CASP5, GLRA3, ASB4, OR2B2, GRIK2, PCDH11X, MAGIX, TULP4, WARS2, SEZ6L2, ADM, RAB9BP1, MC3R, GYPB, KLHL9, SPACA1, SLC9A3,
TAC3, ESRRG, DOCK5, ENTREP1, TMEM135, EXO5, HES2, FZD5, LINC00588, SLC18A3, MATN1, KLHDC8A, PCDHGA11, DMC1, CHRNA4, TBC1D22B, ZNF214, SPATA31F2P, NCF1C, C8ORF60, PCNX2, PDX1, IFNW1, HCN2, PANK3,
CYP1B1, GIMAP4, KCNK13, INTS3, TPT1P8, CFAP43, AKR1C2, MRPS11, FOXN3-AS2, HCG9, LOC1720, HYDIN, MYCNOS, BTG4, GIP, ADAM30, AP4E1, GARNL3, MMP26, LARP7, PCDHGB6, LOC100130354, TRMT44, USH2A, XYLB,
SH3GLB1, DGCR6L, TLX2, ART4, TRIM45, COQ8B, NXF2, MCF2L2, SLC5A7, VHL, C2CD3, GNGT1, CRX, PRKAG2, CACNA1G, IFNA5, SOCS3, FBXO4, SLC1A7, PCDHA2, EFNB1, BTF3P11, HTR2C, HRH4, FSCN2,
TAF1B, RMDN3, LRIG2, P2RY6, TRIM26, ADRA1B, POU4F3, SGCD, KIF22, KRT19P2, ANKRD36BP2, SUV39H2, RORB, INSM1, MID1IP1, SERPINI1, IL17B, DNASE2, HRH2, PRDM9, TAS2R14, IL17A, RFPL1, THAP9, F2RL3,
CRYBA2, LOC51145, KCNV2, KPNA5, TSPO2, GNRHR, PMS1, HCN4, GHRH, PSORS1C1, HNRNPA3P1, OR7A10, SLAMF8, RAD52, TAF7L, PCDHB17P, SMG7-AS1, GRIA1, KCNG1, ZFHX2, BTN2A3P, NPY2R, PPARA, ZNF80, NR2E3,
RPL14, BCL2, PKD1L1-AS1, ADGRB3, TRPC5, ADAMTS20, NGF, OR10C1, SOX30, POU3F4, MGC13053, HCG4B, NOX3, DCLK2, UBA6, PIBF1, P2RX2, IFNA14, AVPR2, FIG4, REPS1, S100A12, HPS1, RAD21L1, IRGC,
MSTN, PDGFB, SIX2, TACR1, TEX12, TLL1, GPR45, DELEC1, SPATA1, RADX, RAVER2, RBM17, SLC35A2, SVIL, FGF20, MYCN, AMELX, NAIP, ELOA2, TUT4, NR0B2, FAM135A, SPAM1, NAG18, LPAR4

Down-regulated or lower (300):
AASDHPPT, ACADVL, ACBD4, ADAM20, ADAMTSL4, ADARB1, AGFG2, AIFM1, ALKBH4, AMIGO2, APOO, APOOL, APPBP2, ARHGDIB, ARHGEF5, ARIH2, ARL3, ARVCF, ASRGL1, ATG13, ATP5F1B, ATP6V1D, ATXN7L1, AURKA, B3GAT3,
BORCS6, BSG, C16orf95, CACNA1A, CAPN7, CAPZB, CCDC86, CCKAR, CCN1, CCR10, CCSER2, CD96, CDK19, CDK2, CDKN2A, CFL1, CFTR, CHRNE, CHST12, CIAO3, CLINT1, CLTB, CLUHP3, CMAS, CMPK1,
COPB2, COQ3, CPE, CPNE6, CREB5, CRYBG1, CRYM, CST8, CSTF1, CT55, CTRL, DARS2, DCAF11, DDHD2, DDX50, DHRS12, DIPK1A, DNAJB12, DNAJC7, DNM1, DOK5, DRC11, DUSP11, DYRK1A, E2F1,
ECI1, EEF1A1, EIF3G, EIF5B, ESD, ESPN, ESYT1, EXT2, FAIM2, FAM153A, FARP1, FGF3, FGF6, FKBP4, FOXM1, FSD1, FXYD6, GAPDH, GLO1, GMPS, GOLGA2, GP1BB, GPT, GRM6, GSTT1,
GUCY2D, GYG1, H2BC14, HAS2, HDC, HEBP2, HIF1A, HNF1B, HOXB2, HOXB9, HRC, IGHG1, IKZF4, IL17RC, IL3, ILK, ING1, INO80B, IRF2, IRS4, ITGA3, KAT8, KCNAB2, KCNH4, KCTD2,
KDM8, KIF14, KRT23, KRT36, KRT37, KRT84, KRTAP5-9, LANCL2, LIG3, LIMD1, LIPG, LMAN1L, LMO1, LOC100131825, LOC730227, LOC79999, LRFN3, LRRC8E, MC1R, MCM2, MEST, MGST3, MINAR1, MMP27, MPL,
MRE11, MRPL4, MSN, MT2A, MTNR1B, MUC3A, MYO1C, NAA80, NABP2, NAGLU, NDE1, NDUFA10, NPPC, NRBF2, NRF1, NRL, NXN, OCRL, OGFOD2, OR1D2, OTUB2, P3H2, PADI1, PAGE4, PANK2,
PAX9, PCNT, PCYT1A, PDIA6, PEA15, PEAK1, PFKFB4, PFN1, PHB2, PHF20L1, PHF24, PHLDB1, PKN1, PLA2G2E, PLEKHA4, PLEKHM2, PLEKHO1, PLPPR2, POLL, POLR2L, POLR3F, POMT1, POU3F3, PPIB, PRDM5,
PRKCA, PRRG2, PRSS22, PSMA1, PSMB6, PSMB7, PSMD11, PTBP3, PTCH2, PTMA, PTPA, PTPRJ, PUF60, PXMP4, QPCT, QRICH1, RAB3IL1, RACK1, RAD54L2, RAE1, RDH8, RECQL, RNF38, RPL11, RPL27,
RPL39L, RPL7A, RPL9, RPLP1, RPS13, RPS24, RPS3A, RPSA, SACM1L, SAR1A, SCN10A, SCN2B, SDC4, SDHA, SEC24C, SEMA4G, SERPINF2, SERPINH1, SETD4, SIPA1, SLC14A2, SLC17A1, SLC22A14, SLC2A6, SLC39A2,
SLC45A2, SLC49A3, SLURP1, SMARCB1, SMO, SORBS1, SORT1, SPON2, TACC1, TBC1D13, TFAP4, TGM3, THEM6, THTPA, TIMELESS, TMEM127, TMEM151B, TMEM158, TMPRSS5, TNFSF12, TOR1A, TPI1, TRAV8-3, TRDN, TRMT5,
TSPAN4, TTLL4, TUBB6, UBOX5, UCHL5, UCP3, UGP2, USF2, USP5, UTP14A, VEGFB, VOPP1, WAS, WASF2, YKT6, ZDHHC4, ZHX3, ZNF211, ZNF550, ZNF764, ZNF771, ZNF783, ZNF83, ZNF91, ZWINT
